Set: BRD-K94012289_OSI-027_MDAMB231_24_h_3.33_um
Species: Homo sapiens
Database: Harmonizome dataset LINCS L1000 CMAP Signatures of Differentially Expressed Genes for Small Molecules
Set type: small molecule perturbation
Association: gene-small molecule associations by differential expression of gene following small molecule perturbation
Measurement: gene expression by L1000 assay

Increased expression (31):
ABCA1, ABCC3, ALDH5A1, CD59, CDH11, CHI3L1, CTSA, DOK5, FABP4, GPX4, GSN, IKBKE, ITGA3, ITGAV, JAG1, KLHL24, KRT23, MDK, MMD, NTRK2, RB1CC1, RTN2, SDCBP, SNAI2, SQSTM1,
SULT1C2, TCF7, TFPI2, TPP1, WT1, ZFAND5

Decreased expression (19):
GRB14 MAGEA6 FEN1 IGKV1-5 CDH1 CDC25A MLLT11 MALL HSPA4L H2AX GPD1L LTF GINS2 ICMT MYBL2 CCND2 PLOD2 IGHM 1060P11.3
